UBB_KO_GDS3906_494_mouse_Testis - 21 Days
Mus musculus (genes given as human orthologs), Harmonizome dataset GEO Signatures of Differentially Expressed Genes for Gene Perturbations

Study: GDS3906
Link: http://www.ncbi.nlm.nih.gov/geo/query/acc.cgi?acc=GDS3906
Set type: gene perturbation
Association: gene-gene associations by differential expression of gene A following perturbation of gene B
Measurement: gene expression by microarray

Increased expression (209):
A4GALT, ABI3, ACADVL, ACSM1, ADGB, ADM2, AFG3L2, AGRP, AKAP8L, ALMS1, AMMECR1, ANKRD39, AQP2, ARFRP1, ARL16, ATF3, ATXN1, BMP2, BPIFA3, C16orf96, CA13, CABP2, CALB2, CAMP, CASP4,
CATSPER3, CCDC138, CCDC17, CCL2, CCN1, CCT6A, CD300LG, CDC7, CENPB, CENPW, CHODL, CLDN4, COX6A1, CPA5, CPSF2, CRABP2, CRACR2B, CRIPTO, CRYM, CST6, CTDSP1, CTRB2, CUL1, CYP11B2, DDX18,
DDX49, DHRS13, DIMT1, DNAJB7, DYNC1I1, EID2, EIF4A3, EML1, EPS8L1, ERMN, EXTL1, EYA2, FAM174A, FAM209B, FAM47E, FAS, FBLN2, FBXO27, FBXO33, FBXW7, FCRL1, FEV, FIGNL1, FOXC2, FXYD3,
FZD6, GALNT2, GALNT9, GDPD2, GET4, GFPT2, GHITM, GLRX2, GNA12, GPAT2, GPC1, GPR107, GTSE1, H6PD, HELZ, HEYL, IER3, IL12A, IL17A, INSL5, IRF6, KCNJ10, KHDRBS2, KIAA1191, KIAA1614,
KIF24, KIF26A, KIF2C, KIF4A, KLHL6, KRT222, KRT39, KRTDAP, LAYN, LCMT1, LIMS2, LRRC8D, LTB, LZIC, MAST2, MLF2, MMP15, MNX1, MOGAT2, MRE11, MRGPRX2, MRPL41, MYH8, NACA, NEK5,
NFIL3, NKD2, NLRP3, NPAS4, NPM1, NTSR1, NUP43, OLR1, OR6A2, ORC2, OTX2, OXT, P2RY2, PAGR1, PCBD1, PCDHA12, PCDHB3, PIGC, PLEKHM1, PLVAP, PPP1R3B, PRAG1, PRKDC, PRKRIP1, PRSS8,
PSAT1, PTBP1, PTHLH, RASGRF2, REPIN1, RMDN2, RNF122, RNF157, RNF187, RNF215, RNGTT, ROBO3, ROR2, RPS23, RRAD, RSL1D1, RTL3, SCYL1, SFN, SH2D3C, SHISA4, SHROOM1, SIAH1, SINHCAF, SLC15A4,
SLC15A5, SLC1A6, SLC22A6, SLC26A1, SLC39A5, SNRNP40, SOWAHB, SPATA21, SPATC1, ST6GALNAC5, STARD5, STYK1, SULT1C2, TBC1D21, TCERG1, TECTA, THY1, TIAL1, TMEM138, TMEM234, TNFRSF12A, TOMM70, TRIM33, TRIM40, TRIML1,
TSHZ2, UQCR11, USP4, WSCD2, XCL1, YIPF5, ZBTB45, ZNF235, ZSCAN29

Decreased expression (252):
MYO1C, ATP6V1F, CDADC1, UBA2, AFP, RSPH6A, KIF14, DKK1, DAD1, RGS19, ACRBP, PLA2G4E, VRTN, MGLL, GARS1, RHOT1, PRPS1L1, DHX8, GTSF1L, SUFU, CCT2, PRDM8, KCNK4, TIAM2, PCSK9,
PPP3R2, PLAAT5, MYOZ3, PFDN2, FAM47A, TLCD1, REG4, ERICH6B, KCNJ9, ANGPTL7, CFAP299, ARC, DPY19L2, NOP14, ADGRL2, FTMT, HSD17B4, BCL2L10, SEMA4D, CEP192, ITGAE, GAB1, MARCHF11, SPATC1L, OVOL1,
IFT54, ABCC6, PLOD1, SLC16A7, POM121L2, RALYL, MRPS21, VSX2, ZC3H11A, DHDDS, SLC22A16, HTR6, DNAH12, RPH3A, UBE2D4, STX5, HOXC6, ARTN, ABHD5, CMTM2, MLLT11, SPACA7, PRSS21, ARMC3, OSBPL1A,
SEPTIN12, ANKRD55, DPP10, MEX3B, LYPD8, EID3, IL6, TEKT3, SEC23IP, HSD17B2, RGL1, GPR158, ODAD2, MROH2A, ANKRD7, OR2C1, CALR, CDHR4, CCDC150, ZNF546, SDR42E1, SSMEM1, TYRP1, LIG4, KCND1,
FBXW8, FAM20A, EFCAB6, OCIAD1, GSTM1, PCTP, SCRN2, NAA10, KLHDC7A, ABCC3, ADAM18, IQGAP3, SLC39A8, ACKR5, VEZT, SMCO2, RCN3, MYO18B, B3GNT4, PLA2G10, MARCHF9, RNF148, TEKTL1, WNT10B, PCDH1,
KCNH3, GLIPR1L1, HOXA13, GPR160, PGK2, CATSPERZ, LYRM7, SHISA3, LKAAEAR1, SLC6A12, ARHGAP22, ZNF276, RASA4, CCDC110, SIGLEC8, TEX22, PKD1L2, SYNDIG1L, XPOT, CCNA1, PRSS56, TMEM225, DDX11, ODAD4, NAA60,
EXOG, EPHA10, SPACA4, DNALI1, BTF3L4, RNF121, MYLK3, COCH, SH3GL1, TMEM35A, BUD23, ADAM32, CARM1, FBXW10, MESP1, RFXANK, PISD, PPFIA2, HSPB9, PKDREJ, ERICH2, CAP1, TEKT2, ANKRD37, TONSL,
TMEM168, AQP9, TRMT112, QRICH2, ANO8, ROPN1, CATSPERD, COL4A2, LEF1, VEGFD, CYB5B, IL10RA, FAM13C, DNAJB4, UNC50, TSC2, CENPM, PPME1, ZNF24, FANCC, PPP1R1C, HTR3B, TRIM69, SNX13, ASB4,
HNF1B, TBATA, CAPN11, AKR7A2, NLRP14, WAS, GALR2, CNGB3, GUCA1A, SLAMF7, POLR1A, WEE2, CCT6B, COX7A2L, HOXB6, MOSPD3, USP38, DYDC1, LIPT2, DMRTB1, NOL12, POU2AF1, BTBD9, PDZD9, OVOL2,
OLIG1, TMED6, MYF6, CCDC40, BEST2, VSTM2A, MRPL32, SLC2A5, CHRNE, BTBD3, CPN2, BAG2, PLTP, SUN1, LRRC63, ZBBX, SRF, COMP, MCM3AP, NKX6-2, UQCRC2, PDZK1IP1, MARCHF10, GK, GALNTL6,
HDDC3, TTC29
